# TRICHLOROETHYLENE 6575 mouse GSE24278 sample 3309

Organism: Mus musculus
Source: Enrichr library Drug Perturbations from GEO
Set type: genes differentially expressed after treatment with a drug or compound
Resource: http://www.ncbi.nlm.nih.gov/geo/

Up-regulated or higher (369):
1110019B24Rik, 1700018B24Rik, 1700123K08Rik, 2010003D24Rik, 2010003K11Rik, 2010107C10Rik, 2310067E19Rik, 2610030P05Rik, 2810427C15Rik, 4633401B06Rik, 4930579F01Rik, 4930588G05Rik, 5430434G16Rik, 5830400J07Rik, 5930436O19Rik, 6030422H21Rik, 6030487A22Rik, 6030499A19RIK, 6330407A03Rik, 6720422M22Rik, 6820402I19Rik, 8030431J09Rik, 8030488J09RIK, 9430019C24Rik, 9530006C21Rik,
9530029O12Rik, 9530083O12Rik, 9630019E01Rik, 9930017N22Rik, 9930024M15Rik, A030011A13Rik, A130022F02Rik, A1cf, A830054O04Rik, A930001C03Rik, Abcc4, Abhd2, Acaa1a, Acaa1b, Acot1, Acot3, Acot4, Acot8, Acyp2, Adamts6, Adgb, Adgre1, Adgre4, Adgrg2, AF251705,
Aif1, Aldh3a2, Angptl4, Aoah, Apbb1ip, Arhgap11a, Arhgap15, Arhgap19, Asic5, Atf3, Aurkb, B130006D01Rik, B130040O20Rik, B830007D08Rik, B930069K15Rik, Bach2, BB042571, BC023105, BC048546, BC055324, Bcl2a1c, Bcl2l15, Bhlhb9, Birc5, Blvrb,
C130079B09Rik, C230094B09Rik, C230096K16Rik, C530043K16Rik, C730034F03Rik, C730036E19Rik, Calr3, Cbr3, Ccdc88b, Ccl2, Ccl24, Ccna2, Ccr3, Ccr5, Cd14, Cd163, Cd200r1, Cd300e, Cd300ld, Cd44, Cd5l, Cd86, Cdc20, Cdca5, Cdkn1a,
Cenpe, Cenpf, Cfap300, Cfp, Chtf18, Cidec, Ckap2, Clca1, Clec10a, Clec1b, Clec2d, Clec4a2, Clec4a3, Clec4b1, Clec4f, Clec7a, Cpt1b, Crat, Creg1, Cstb, Ctsc, Ctse, Ctss, Cxcl10, Cxcl9,
Cxcr6, Ahrr, Cyp3a13, Cyp4a10, Cyp4a31, D130060J10Rik, D130095D21Rik, D230038C21, D4Ertd681e, Ddi2, Ddias, Dglucy, Dhrs9, Dido1, Dnai1, Dock10, Dtl, Dusp6, E130114A11Rik, E330037G11Rik, Eci1, Ect2, Elovl7, Entpd5, Evi2a,
Exo1, Fam111a, Fam25a, Fas, Fcgr1, Fcgr4, Fermt1, Fgf21, Fgr, Fignl1, Flvcr2, Folr2, Fpr1, Fpr2, Fut7, Fyb1, G0s2, Gadd45b, Gas2l3, Gbp2b, Gbp3, Gbp6, Gbp8, Gclc, Gdap10,
Gdap5, Rgs16, Gdf15, Gm11545, Gngt2, Gpat3, Gpr65, Grpel2, Gsta2, Gtse1, Gsr, Gzmb, H2-M10.2, H2-Q1, H2-Q8, H2-T22, Hells, Hic2, Hmmr, Hsd17b11, Hsdl2, Htatip2, Hyal2, Icos, Id1,
Ifi27, Ifi27l2b, Ifi44, Igf1os, Igfbp1, Igsf6, Il18bp, Il1b, Il1rn, Impa2, Kcnq1ot1, Kif20b, Kif23, Kif4, Kifc5b, Klra2, Kntc1, Krt8, Lair1, Lcp2, Lgals3, Lgals4, Lgals6, Lilra5, Liph,
Lpin2, Lrrc25, Maff, Marco, Mefv, Meig1, Melk, Mesp1, Mki67, Mlkl, Mmp13, Mogat1, Mpeg1, Ms4a6b, Ms4a6d, Msantd1, Msr1, Mt1, Mt2, Mvp, Naip2, Naip5, Nat8f5, Nav2, Ncapg,
Nceh1, Ndrg1, Neil3, Nmb, Nol3, Nqo1, Nr5a2, Nsl1, Nupr1, Nusap1, Oas1f, Oas2, Or4c113, Or4c35, Or51v14, Or5k8, Orm3, Palmd, Pbk, Pctp, Pdilt, Pex11a, Phf19, Pilra, Pilrb1,
Pimreg, Pir, Pira2, Pira6, Pirb, Pla2g4a, Plekhs1, Pmaip1, Pnpla3, Pou5f2, Ppp1r3g, Pram1, Prc1, Procr, Psat1, Psma8, Psmb6, Psrc1, Ptgs1, Ptpn22, Ptprc, Qpct, Rab30, Rab39a, Rad51b,
Rad54b, Ralgapa2, Rec114, Rep15, Rgs1, Rnf186, Rpl9, Rps12, Scimp, Sct, Sema5b, Serac1, Serpina12, Serpina3f, Serpina3g, Serpina7, Spic, Serpine1, Sf3b3, Sgo1, Sh2d1a, Sh3bgrl2, Shcbp1, Siglec1, Sirpb1b,
Slc11a1, Slc17a6, Slc22a21, Slc22a29, Slc22a5, Slc25a2, Slc25a30, Slc48a1, Smc1b, Snhg16, Spc25, Spon2, Srxn1, Ston1, Sult2a7, Syt12, Sytl5, Tanc2, Tasl, Tbx3, Tenm3, Tfec, Tff3, Timd4, Tlr7,
Tmem273, Top2a, Tpx2, Treml4, Trip13, Trpm2, Txnip, Ubd, Ube2e2, Uhrf1, Unc93a, Vnn1, Vsig4, Wdr72, Wdr73, Wfdc3, Xlr4b, Zbtb20, Zwint

Down-regulated or lower (231):
Hrc, Myh2, Cmklr1, Omd, Fam184a, Ckm, Jsrp1, Stx19, Myh4, Sln, Klhl30, Des, Ropn1l, Alpk3, Obscn, LOC100502592, Myh1, Kcnj12, Tcap, Lrrc2, Ugt2b1, Pcsk9, Arfgap3, Lmod3, Zfp536,
Lss, Crybb3, Tmod4, Odf4, Igdcc4, Itgbl1, Xirp2, Slc43a1, Ldb3, Myot, Cav3, Cav1, Armcx6, Ppp1r3c, Mvd, Fmo3, Rfx2, 2310002L09Rik, Mybpc2, Fnd3c2, Fzd8, Stpg4, Synm, Serpini2, Sorbs3,
Gpr50, 2310081J21Rik, Serpinb3b, Tnni2, Ankrd2, Prkar2a, Corin, Erich2, C9, Pygm, Zbtb47, Gm2a, Tle5, Cyp8b1, Usp2, Or10h1b, Cyp3a16, Mpv17l, Ttc38, Myh7, Tsc22d1, Fundc2, Ttn, Aldh4a1, Jph1,
2310035P21Rik, Myoz2, H19, Mb, Shisa2, Hspb6, Cyp51, Mvk, Slco1a5, Me3, Nexn, Rpl3l, Plet1os, Fasn, Mybpc1, Spn-ps, Gnat1, Il12rb1, Cyp26a1, Myh6, Bmf, Csta1, Mlf1, Ryr1, Ankrd55,
Casq2, Samd12, Lrit2, Six1, Tbx1, Akr1d1, Fdft1, Nrap, Rbm24, Slc30a10, 9330159F19Rik, Ampd1, Cacna1s, Tbx15, Rara, Setdb2, Foxo4, Shb, Phkg1, BC006965, Upk3b, Cfap276, Hsd3b5, Apol6, LOC269472,
Hspb7, Hivep2, Itgb1bp2, Ino80b, Cox8b, Rfng, Tat, Trdn, Pkia, Perm1, Or8k27, C630043F03Rik, Scara5, Lrrn4, Cyp7a1, Lpin1, Tnni1, Myl2, Il6ra, Hmgcs1, Idi1, Sox15, 4933416I08Rik, Cfap95, Serpina3j,
Mylpf, Actn3, Asb11, Arg1, Samd1, Acta1, Cyp2c40, Fdps, Srl, Or2y14, Tas1r3, Ankrd23, Prss27, Tmc7, Chac1, Acly, Ppp1r3a, Cox6a2, Csf3r, Capn8, Trim54, Dhrs7c, Myadml2, Or2at1, Art1,
Myo18b, BC048679, Chrdl2, Hmgcr, 5730507C01Rik, Tnnt3, Atp2a1, Hoxd4, Sgcg, C4b, Itm2a, Tnnc2, Calr, Hsd17b7, Kbtbd7, Csmd3, 1700018L02Rik, Tcstv3, Casp14, Flnc, Tmem182, Sptlc3, Nmrk2, Cyp3a44, Gm5458,
Myoz1, Plaat1, Chrna1, Actn2, Capn3, 1700010L04Rik, Ttc39c, Cox7a1, Lcn10, Acadsb, Myf6, Sqle, Tlcd2, Cdh7, Pvalb, Tekt2, Rnase10, Zfp14, Slc2a4, Txlnb, Mup6, Sulf1, Smtnl1, Myl1, Nsdhl,
Pklr, Casq1, Ptges3l, Phlda1, Ebf3, Atoh7

Study: GSE24278
